Organism: Homo sapiens
Source: Harmonizome dataset LINCS L1000 CMAP Chemical Perturbation Consensus Signatures
Set type: small molecule perturbation
Association: gene-small molecule associations by differential expression of gene following small molecule perturbation
Measurement: gene expression by L1000 assay

Increased expression (258):
PDE8B, OAZ3, GGA2, FAT1, ALX3, TSN, FPGS, GPD2, PTPRF, RND2, PPFIA4, ZNF669, KRT32, KRT33B, ACOT11, KLHL12, ADAM5, DAPK2, TCIRG1, VEGFA, SPEG, HOXB9, RAB31, MARCKSL1, ARNT2,
PLP2, DENND2B, RABEP1, MIR9-1HG, SNX13, STX4, CD44, KRT33A, NENF, EPB41L4A, DCSTAMP, GPR35, CSNK1D, GFAP, PDK4, PHKA1, TSHR, CAMSAP2, BMPR1B, IGFBP3, ATP8B2, FCER2, TCP10L3, GGTLC2, PDE11A,
MAPKAP1, MEPE, HLCS, FCGBP, OPCML, TSR2, SV2A, ATP1B2, INE1, KRT19, EFNA3, ACD, SCARB2, ADAT1, NGF, RBM4, ERCC8, KCNMA1, PGM5, SLC6A7, PBX2P1, FHL3, PLA2G5, IL36R, JMJD7,
H1-6, CHRD, UGGT1, HOXB13, TGFB2, CCRL2, TAF1C, NEURL1, PSMB1, CR2, UBASH3A, GABRB2, PLEKHO1, SIDT1, IL36A, ORC2, TMC5, COL1A2, CRYGA, GALE, AMELY, TACR2, GPM6A, LINC01565, MR1,
CIAO3, MS4A5, SPACA9, CA9, HTR7P1, SNCB, WTAP, SDC2, BCKDK, SLC26A4, KLHDC8A, G0S2, MNX1, CNPY3, EIF2S3, KAT8, ADAM22, NEAT1, TPD52L1, LIMK1, SNF8, FOXE1, NRXN2, LMO1, IGLL1,
TBXAS1, LLGL1, RBPJL, SLC7A10, DPY19L1P1, NQO1, CADM4, TRIM16, CA5BP1, KCNIP1, CACNG2, COL4A1, CCDC134, TPTE, RNF141, SCMH1, ANKH, SZRD1, ELK4, ARMCX4, CDH17, DPY19L2P2, GABRA1, PTPRJ, CDX2,
KCTD20, PDAP1, MLYCD, SETMAR, PPP1R13L, CA11, DDX19A, TIMP4, COL11A2, ZNF134, CACNG1, LRRC1, MTA2, POM121L9P, RPS13, LEFTY1, PROP1, AICDA, PHEX, PTMA, CREBL2, NDRG2, RSPH6A, RPA2, IBSP,
SLC29A1, RORC, PEX19, NFIX, BMP8A, PFKFB4, BEGAIN, PTPA, EDN2, CACNA1F, CLIC3, GNA14, DDX51, CDKAL1, CORO1C, ZNF117, CD1B, SLC11A1, GPA33, TLE3, AVPR1A, ADTRP, KCNJ6, ZNF614, PIP5K1A,
NOX1, RHCG, RAD51B, FSTL3, KRT20, GRWD1, PDE1C, TREML2, CLDN5, FSTL4, TMEM147-AS1, HIPK2, PSMB2, PIEZO1, ACAN, IPO8, RAB25, GJC1, CTNNA3, MUC3A, ANAPC2, KIF5C, HSBP1, DOCK3, RUSF1,
CYBRD1, ABCC3, KCNC4, BCL2L11, MRGBP, PAX6, ATP6V1F, GLUL, LTF, SLC5A7, GAST, OR5I1, EXOSC4, PAX9, KLHL23, CCDC85B, TSPAN15, TMEM248, ERAL1, TFRC, ZNF702P, RUBCNL, MET, SCD5, SEPTIN4,
B3GAT1, TRPM6, SIPA1L3, CHST3, CWC25, CD83, SCN2A, SPMAP2

Decreased expression (215):
EPRS1, GAREM1, FMO1, VDAC1, RPS27A, IL33R, CNTN6, CNDP2, DEFB1, CORIN, GCNT1, AFF2, EPHA7, GBA3, CCNA1, RBM19, SPON1, RUNX1T1, CRHBP, EGFL6, UBE2D2, UGT2A3, PGRMC1, BRCA2, GPM6B,
SLCO4C1, PITRM1, PTPRD, OVGP1, RECQL, TMEM97, SLC46A3, F2RL1, RGS9, PPP1R16B, GOLPH3L, CALCA, CALCB, MINDY2, NAT8B, RNF111, USP53, AMACR, RNF44, BEST1, LMO2, ATP6V0A2, PRDM10, PLEKHA5, TLE4,
ABCC4, RAVER2, ADGRL2, MPIG6B, DUSP11, CYSLTR1, PRKX, ATF5, OR2S2, G3BP1, SPIB, MIA3, SECISBP2, SEMA4A, RPA4, PPP2R2A, GNRH1, PIGG, PPIP5K2, EIF1, RAI2, NRTN, DYNC1LI1, EPYC, EFNA1,
ABI3BP, HEY2, ABCA12, NDUFA1, ALDH8A1, KCNJ15, PRKCQ, APC, CSTF3, P2RY14, SLC13A1, TNFRSF10B, IL12RB2, EFNB2, RNF4, TNFSF4, P3H1, FKBP11, TRPC6, ENTREP2, ARHGAP24, PHTF1, CHIA, SOX17, TOGARAM1,
RPS6KA5, RTP4, MBD1, SCN11A, OLAH, HERC4, FAM174B, GPR88, PRSS1, LDB2, GLDC, ITGA4, HTR3A, WIPI1, HBBP1, KIF13B, IQCB1, IFIT3, EAF2, ACYP1, SEC61B, LRIG1, CACNA2D3, RSAD2, PDZK1,
CLDN10, VCAN, SH3PXD2A, TFPI, TIAM2, FBXL4, IFIT2, MBOAT2, PTGER4, SLC12A1, PTCH1, LDAH, SOX3, DUSP7, SCGB1D1, SKIC3, PHF24, TMEM176B, SLC27A2, SLC24A3, PTGFR, PPP2CA, SFRP1, PNOC, SORL1,
EDRF1, PRRG4, ALDH1A2, SLC17A3, SKP2, KCNAB2, RUNX3, PCTP, AFM, SLC38A1, BCL10, YTHDC2, STK17A, PTGS1, FAM193A, CELF2, PNPLA3, CH25H, VRK1, REN, ZNF516, KLK7, CCDC198, CARD8, PTER,
FAM171A1, FRMD4B, PLAG1, GUCY1A1, LPAR3, MFAP3, LIPC, ATP7B, PAPOLG, SEM1, ZFYVE26, FGF13, PLXNC1, TGS1, MLANA, MGAT2, POU4F2, BTC, GLYAT, GAS1, KLF8, POU2F1, NR4A1, LMCD1, KANSL1L,
MICU1, PSPC1, HELLS, KIF16B, SNRK, TNFAIP6, SAA4, RIOK2, GFRA3, TSLIG3A, GARRE1, ARPC2, SEC31A, HSPA12A, PHF20

Set: BRD-K46074482
